Organism: Mus musculus
Source: Enrichr library RNAseq Automatic GEO Signatures Mouse
Set type: genes differentially expressed between conditions of a GEO RNA-seq study

Up-regulated or higher (250):
Prom1, Mrpl47, Cebpb, Trim66, Rhbdd1, Stk32a, Kif21b, Cfh, Vcam1, Atf6, Cth, Gdf15, Gm5527, P3h2, Mtbp, Hspd1, Degs1, Mknk1, AC139131.1, Glce, Zfp568, Gadd45a, Mthfd1l, Lars1, Etv5,
Amd-ps3, Stk40, Mthfd2, Pvr, Jdp2, Slc1a5, Angptl6, Myom2, Uba3, Fosb, Yars1, Lrrc2, Prmt7, Extl1, Eif2s2, Gm8116, Stc2, Rpl31-ps9, Steap1, Usp36, Rps15a-ps6, Gm12669, Ric8a, Upp1, Galnt3,
Trib3, Utp4, Tmem144, Got1, Gm7536, Atf3, Dlg2, Rnf185, Kcmf1, Tgm2, Slc7a1, Slc7a3, Agap1, Gm10273, Btaf1, Iars1, Stard5, GM20721, Washc5, Ddr2, Slc4a10, Tfcp2l1, Gabrb3, Lonp1, Ankrd1, Ehd4,
Rps19, Slc6a9, Fnip2, Asns, Gm44126, Cox6a2, Gpat3, B4galnt2, Tenm4, Fibcd1, Zmat3, Rars1, Rnf213, Nupr1, Pawr, Akr1b7, Slc7a5, Reps1, Ostn, Shmt2, Tdg-ps2, Sars1, Rims3, Btf3, B2m,
Arhgef2, Soat2, Lrpprc, Atf5, Cln8, Hax1, Xpot, Pla2g4a, Vps25, Cpeb1, Hspa9, Wars1, Iah1, Otub2, Ctsl, Il6st, Bmp10, Lhfpl2, Ifrd1, Paqr3, Pycr1, Avil, Mrps18b, Itgad, Mars1,
Zbtb18, Cdkn1a, Pcgf5, Abce1, Mei4, Bdh1, Ccnd2, Reep6, Hmga2, Ghitm, Odc1, Ddit3, Hecw2, Psat1, Phf10, Larp1b, RP23-457I3.2, Aars1, Zyg11b, 1810010H24Rik, Pappa, Gnpda1, P2rx3, Ipo5, Faf1,
Nmd3, Nppb, Wdr75, Pla2g12a, Cntnap3, Slc3a2, Mthfd1, Inpp5b, Adm2, Cox10, Fndc3c1, Smarca5-ps, Cebpg, Klf15, Polr3g, Rrp12, Iyd, Cdsn, Gm4202, Gm7816, Dnajc19-ps, Bcat1, Nceh1, Ca6, Tma16,
Dennd4a, Herpud1, Gm10709, Emp2, Tars1, Eif5, Nars1, Ppp1r16b, Acot2, Tigar, Gm5616, Arfgef3, Gsto1, Cars1, Tom1l1, Dus4l, Cyb5r2, Ctsc, Slc19a2, Nfu1, Serinc4, Psph, Dmxl2, Fos, Gtpbp4,
Gnpnat1, Heatr1, Sirpa, Cp, Phgdh, Arl14ep, Eif3c, Atf4, Aldh1l2, Gars1, Extl2, Gpt2, Gm12245, Rxfp1, Eif2b3, Vegfa, Hk2, Cdk18, Kcnt2, Leprotl1, Slc25a33, Cyb5r1, Ddx3y, Sesn2, Eno2,
Steap2, Vmn2r3, Slc1a4, Mafg, Eprs1, Trim54, Farsb, Ltv1, Dnaja3, Aldh18a1, Vldlr, Slc1a3, Dusp4, Clu, Esm1, Nppa, Niban1, Chac1, Pck2, Slc7a11, Peg10, Scpep1, Tsr1, Optn

Down-regulated or lower (250):
1110002E22Rik 2210016L21Rik 2310033P09Rik Abr Acta2 Ahdc1 Akt1s1 Alpk2 Amotl2 Angpt1 Ankrd63 Apln Apoa1 Aqp4 Arf5 Arhgap33 Armh4 Asb2 Atp13a2 Atp1b2 Atp5mc3 Bcam Bcl9l Cacng6 Cactin
Card19 Caskin2 Casq2 Casz1 Cavin1 Cavin3 Ccdc102a Ccdc61 Ccdc9 Cdkn1c Cited1 Cited2 Ckb Ckm Cmya5 Cnn1 Coa6 Col13a1 Cracd Cracr2b Crocc Cux2 Ddc Dgkk Dmpk
Doc2g Dohh Dyrk1b Eef1a2 Efnb3 Eid1 Epn1 Eva1b Exosc6 Fabp4 Fam171a2 Fam43a Fam81a Fbrsl1 Fbxl22 Fhl2 Fyb1 Gadd45b Gadd45g Gadd45gip1 Gatd3a Gja5 Gm10222 GM17305 Gm20605
Gm2541 Gm28437 Gm28661 Gm3052 Gm37102 Gm7666 Gm7935 Gm9821 Gmpr Grip2 Gse1 Gsn Gtpbp6 H1f10 H1f4 H2ac10 H2ac15 H2ac18 H2ac20 H2ac4 H2ax H3c11 H4c11 H4c12 H4c18
Hand1 Hba-a1 Hba-a2 Hdac5 Hdac9 Hey2 HIST1H2AP Hmgn1 Hmgn2 Hopx Hspa1b Igfbp3 Irf2bp1 Irf2bpl Irx3 Irx4 Isyna1 Itgb1bp2 Jag2 Jph2 Jund Kalrn Kank2 Kcng2 Kif26a
Klc4 Klf2 Klhl30 Klhl31 Klhl38 Klhl41 Ky Lpar3 Lrrc10 Lrrc4b Lrtm1 Lsmem1 Macrod1 Map1s Map2k6 Map7d1 Mdga1 Med16 Meox2 Mex3d Mllt6 Mrpl12 Mrpl34 Mrpl52 Mrps15
Mrps26 mt-Atp6 mt-Atp8 mt-Co1 mt-Co2 mt-Co3 mt-Cytb mt-Nd1 mt-Nd2 mt-Nd3 mt-Nd4 mt-Nd4l mt-Nd5 mt-Nd6 Mtrnr2l7 Mtus2 Myh7 Myh7b Myl3 N4bp3 Ndufaf8 Nfatc2 Nkx2-5 Nol3 Nr3c2
Nrap Nrarp Obsl1 Pacsin3 Pakap Palld Pcbp1 Pcp4l1 Pdzd2 Pgp Plagl1 Plec Plekha7 Popdc1 Ppp1r13l Ppp1r16a Ppp1r1a Ppp1r1b Ppp1r37 Psenen-ps Ptger1 Ptp4a3 Raly Ramp1 Ramp2
Rcor2 Reg2 Rex1bd Rnaseh2c Rnf207 Rpl27a Rps4l Rrad Rsph3a Rtl8b Rtn4rl1 Schip1 Sdf2l1 Sf3b5 Sh3bgr Shank3 Slfn5 Slitrk5 Sobp Sox3 Spc24 Spint2 Spock2 Spsb4 Ssbp4
Strip2 Synpo2 Tcap Tcf3 Tgfb1 Timm10b Tle5 Tmtc1 Tnni2 Tnnt1 Tnnt2 Tnrc18 Tpgs1 Trib2 Trmt112-ps2 Tsc22d4 Tsen34 Tubb2a Txnip Vash2 Wscd2 Zfp219 Zfp46 Zfp865 Zfta

Gene set: Tfam Knock Nkx2 Promoter GSE98579 1
Study: GSE98579
